# CPC010 HCC515 6H-hy-10161-10.0

Organism: Homo sapiens
Source: Enrichr library LINCS L1000 Chem Pert
Set type: genes differentially expressed after treatment with a drug or compound
Resource: https://clue.io/

Up-regulated or higher (41):
- ABCD3 (ATP binding cassette subfamily D member 3)
- ABL1 (ABL proto-oncogene 1, non-receptor tyrosine kinase)
- AMOT (angiomotin)
- APOE (apolipoprotein E)
- ARHGAP28 (Rho GTPase activating protein 28)
- ARHGAP32 (Rho GTPase activating protein 32)
- ARHGEF3 (Rho guanine nucleotide exchange factor 3)
- AVIL (advillin)
- CA12 (carbonic anhydrase 12)
- CBFA2T2 (CBFA2/RUNX1 partner transcriptional co-repressor 2)
- CCL8 (C-C motif chemokine ligand 8)
- CDC14A (cell division cycle 14A)
- CEP104 (centrosomal protein 104)
- CHRDL1 (chordin like 1)
- CLCN7 (Cl-/H+ antiporter 7)
- COL11A2 (collagen type XI alpha 2 chain)
- DLGAP4 (DLG associated protein 4)
- DNAJC6 (DnaJ heat shock protein family (Hsp40) member C6)
- DSG2 (desmoglein 2)
- DTL (denticleless E3 ubiquitin protein ligase adapter)
- EP400 (E1A binding protein p400)
- GLP2R (glucagon like peptide 2 receptor)
- GNB5 (G protein subunit beta 5)
- HSPH1 (heat shock protein family H (Hsp110) member 1)
- JPT2 (Jupiter microtubule associated homolog 2)
- LIN7A (lin-7 cell polarity scaffold A)
- MAP2K2 (mitogen-activated protein kinase kinase 2)
- MAP4K5 (mitogen-activated protein kinase kinase kinase kinase 5)
- MEIS3P1 (Meis homeobox 3 pseudogene 1)
- MELK (maternal embryonic leucine zipper kinase)
- NAXD (NAD(P)HX dehydratase)
- NBR1 (NBR1 autophagy cargo receptor)
- NOTCH1 (notch receptor 1)
- NUSAP1 (nucleolar and spindle associated protein 1)
- PNOC (prepronociceptin)
- PROM1 (prominin 1)
- RASGRF1 (Ras protein specific guanine nucleotide releasing factor 1)
- SLC27A3 (solute carrier family 27 member 3)
- TBC1D1 (TBC1 domain family member 1)
- TRIM13 (tripartite motif containing 13)
- ZNF862 (zinc finger protein 862)

Down-regulated or lower (23):
QTGAL, TFAP2A, C6orf62, ATXN7L1, HAVCR1, DPF2, RBMS1, USP22, HIP1R, PSMA7, SH3BP5, BNC2, LOC100499177, FZD1, XBP1, CPOX, COPB2, COPZ1, CALU, AURKA, NOX4, ACSBG1, ITGA2
